Organism: Homo sapiens
Source: Enrichr library LINCS L1000 Chem Pert
Set type: genes differentially expressed after treatment with a drug or compound
Resource: https://clue.io/

Up-regulated or higher (97):
- GOLGA1 (golgin A1)
- NEU2 (neuraminidase 2)
- TAF7L (TATA-box binding protein associated factor 7 like)
- EDNRA (endothelin receptor type A)
- VCAM1 (vascular cell adhesion molecule 1)
- TCF20 (transcription factor 20)
- MAP7D1 (MAP7 domain containing 1)
- CASQ2 (calsequestrin 2)
- AKR1C2 (aldo-keto reductase family 1 member C2)
- GRTP1 (growth hormone regulated TBC protein 1)
- CEP104 (centrosomal protein 104)
- BLVRA (biliverdin reductase A)
- CHRDL1 (chordin like 1)
- GNAI2 (G protein subunit alpha i2)
- BATF (basic leucine zipper ATF-like transcription factor)
- ALDH1A3 (aldehyde dehydrogenase 1 family member A3)
- GHR (growth hormone receptor)
- GRWD1 (glutamate rich WD repeat containing 1)
- CCNA1 (cyclin A1)
- MTF2 (metal response element binding transcription factor 2)
- DRD1 (dopamine receptor D1)
- APOE (apolipoprotein E)
- IFT122 (intraflagellar transport 122)
- DAG1 (dystroglycan 1)
- CCDC144A (coiled-coil domain containing 144A)
- ALG8 (ALG8 alpha-1,3-glucosyltransferase)
- KCNQ1 (potassium voltage-gated channel subfamily Q member 1)
- FICD (FIC domain protein adenylyltransferase)
- GNAS (GNAS complex locus)
- CALM1 (calmodulin 1)
- ACKR4 (atypical chemokine receptor 4)
- CALCRL (calcitonin receptor like receptor)
- BAX (BCL2 associated X, apoptosis regulator)
- CDS2 (CDP-diacylglycerol synthase 2)
- PLS1 (plastin 1)
- DHRS12 (dehydrogenase/reductase 12)
- APOC4 (apolipoprotein C4)
- FOXO4 (forkhead box O4)
- CA5BP1 (carbonic anhydrase 5B pseudogene 1)
- CDC14B (cell division cycle 14B)
- ATP6V1D (ATPase H+ transporting V1 subunit D)
- SLC25A5 (solute carrier family 25 member 5)
- CTBP2 (C-terminal binding protein 2)
- DMTN (dematin actin binding protein)
- CTSS (cathepsin S)
- ERBB3 (erb-b2 receptor tyrosine kinase 3)
- COL6A3 (collagen type VI alpha 3 chain)
- PPP6R1 (protein phosphatase 6 regulatory subunit 1)
- DYNC1LI2 (dynein cytoplasmic 1 light intermediate chain 2)
- ZNF91 (zinc finger protein 91)
- DICER1 (dicer 1, ribonuclease III)
- CA12 (carbonic anhydrase 12)
- GNAI3 (G protein subunit alpha i3)
- ARHGAP35 (Rho GTPase activating protein 35)
- ENPP1 (ectonucleotide pyrophosphatase/phosphodiesterase 1)
- KCNN4 (potassium calcium-activated channel subfamily N member 4)
- HSD17B6 (hydroxysteroid 17-beta dehydrogenase 6)
- ARHGAP28 (Rho GTPase activating protein 28)
- ALAS1 (5'-aminolevulinate synthase 1)
- CEP72 (centrosomal protein 72)
- BTBD7 (BTB domain containing 7)
- ANXA7 (annexin A7)
- CDKN2A (cyclin dependent kinase inhibitor 2A)
- STK10 (serine/threonine kinase 10)
- RETREG2 (reticulophagy regulator family member 2)
- ANKRA2 (ankyrin repeat family A member 2)
- GABRA6 (gamma-aminobutyric acid type A receptor subunit alpha6)
- APOF (apolipoprotein F)
- TMEM230 (transmembrane protein 230)
- PROS1 (protein S)
- EDRF1 (erythroid differentiation regulatory factor 1)
- IGFBP2 (insulin like growth factor binding protein 2)
- BGN (biglycan)
- AQP4 (aquaporin 4)
- C10orf95 (chromosome 10 open reading frame 95)
- RASA1 (RAS p21 protein activator 1)
- TIPARP (TCDD inducible poly(ADP-ribose) polymerase)
- CACNA1F (calcium voltage-gated channel subunit alpha1 F)
- CAPN9 (calpain 9)
- MROH9 (maestro heat like repeat family member 9)
- NPY (neuropeptide Y)
- RNASEH2A (ribonuclease H2 subunit A)
- TXLNA (taxilin alpha)
- TEDC2 (tubulin epsilon and delta complex 2)
- GTF2H3 (general transcription factor IIH subunit 3)
- BIRC2 (baculoviral IAP repeat containing 2)
- HERC6 (HECT and RLD domain containing E3 ubiquitin protein ligase family member 6)
- TCP11L1 (t-complex 11 like 1)
- COL18A1 (collagen type XVIII alpha 1 chain)
- DR1 (down-regulator of transcription 1)
- MCOLN1 (mucolipin TRP cation channel 1)
- DSG2 (desmoglein 2)
- CYP2A7 (cytochrome P450 family 2 subfamily A member 7)
- AOX1 (aldehyde oxidase 1)
- NFIB (nuclear factor I B)
- HLA-DRA (major histocompatibility complex, class II, DR alpha)
- APMAP (adipocyte plasma membrane associated protein)

Down-regulated or lower (100):
CAPZB TMCO1 BCR ATP6V1C1 COL6A1 TEX264 SGF29 LINC01565 REEP5 CLEC7A JPT2 CSN1S1 ATP2A3 NUS1P3 EIF5A RFX5 FDFT1 KHDC4 HFE ACTR2 LSR PSME2 BCL10 COBLL1 FHL2
AURKA GPR137 ELK4 CSTF2T METRN DCAF8 AKAP13 CASP3 CBS APOBEC3G YME1L1 INPP1 CLIP1 CROCC CASP2 DDR2 CEP83 BAHCC1 DSP DMAC2L CDHR1 SH3BP5 CDC45 CISD1 HAVCR1
DBP CSN2 AKR1A1 PTPRK GDI2 ACSBG1 AIMP2 JMJD6 EDA SMNDC1 CD6 IPO9 BMP1 ADAM11 CALY RECK CTRL NIPSNAP1 TNFRSF21 SLF2 ALX3 OXA1L MAGOHB DYRK1B FGFR2
UBE3C AUH MAPKAPK2 BMP4 LHX1 CFLAR ADM DCAF7 AMIGO2 SEC22B RAC2 DTNA BHLHE40 MYRF AMACR UBE2L6 RUVBL1 DDX31 AASS GPATCH1 CHD3 CAMSAP1 ARHGAP25 GAPDH PLA2G2E

Set: CPC006 HCT116 6H-hdac6 inhibitor isox-10.0
